Gene set: GSE216043 7 V 6 CISPLATIN HUMAN
Species: Homo sapiens
Database: Enrichr library RummaGEO DrugPerturbations 2025
Study: GSE216043
Set type: genes differentially expressed after treatment with a drug or compound
Resource: https://rummageo.com/

Up-regulated or higher (619):
CDKL5, SPATS2L, CHD4, SHISAL2A, TNFAIP3, POTEH, ANKRD23, PROSER1, TFRC, TRIO, PRORP, WLS, NSDHL, DLX5, FMR1, DEXI, FST, MED12L, SASH1, RAB6D, RND3, AIF1L, ZNF84, ATOX1, PCSK5,
FAAP20, ZNF331, TET2, MNMIP1, ANKRD39, AAK1, PHLDA1, TBC1D1, PAGE4, FSTL3, CEPT1, SH2D4A, TREML2, SARS1, CDK12, FBF1, DGKZ, BRD4, MDM2, DSTN, SQSTM1, SYNGR2, TRIM2, QSOX1, PTPN1,
PRRG4, MAD2L2, MUC15, PRSS53, NCOA7, FLNB, IDH2, DDX59, ADA, GARRE1, DIAPH3, PLEKHA6, NEK6, CSNK2A2, ASTN2, HDAC5, PLCD3, VGLL3, SRPK2, TCEAL9, JARID2, L3MBTL2, TTR, PTK2, BAIAP2,
ACTN1, SMOX, MBNL3, STAT3, RPS6KA5, PCNT, FNDC3B, KLHL5, LIMK2, FYB1, SESN1, FAM156B, MGAT4A, SEMA6A, ZNF367, TCAF2, ZMAT3, SYNJ1, TRAK1, PPP1R9B, TXNDC16, PDP2, RRM2B, CHD8, TUG1,
YTHDC1, MYO1E, NEBL, CDPF1, EPB41L1, CRIP2, IRF2BP2, ZCCHC10, CDC25A, CD59, FCHSD2, DHX34, PXMP4, PLEKHN1, NBPF26, NUCB2, ATF3, TENM3, CHST12, CEBPD, DHTKD1, PGF, NEDD9, TLN1, MARCHF6,
IFFO2, DDTL, DFFA, TNFAIP2, ISM2, SATB1, SLC6A4, CREM, EXOC3, SLC60A2, SPOPL, E2F7, RBM41, MAP4, AGAP1, CLIP1, TNFRSF10C, TMBIM1, ARFGEF3, PPME1, GPR157, HECTD4, UXS1, PTPRE, MYCBP2,
HIF1AN, ARL11, LIN28B, TCEAL4, TNNT2, SYNGAP1, AFDN, DSPP, SMARCA4, CTSA, CRTC1, SLC52A1, FBXW7, ISYNA1, CREB3L2, ATAD2, CTSE, MCM10, ZFPM1, SRGAP1, COL27A1, CTRL, POLA2, NOTCH3, CLSTN1,
UBE3C, SLC27A6, CD2AP, TYRO3, COL17A1, GRAMD2B, APLP2, RNF17, ADAP2, RAD51, CYFIP2, SYDE1, PLXNA3, CREB3L4, CCSER2, BCL9L, PLIN2, TOR1AIP2, SERPINE1, ORAI1, SPAG9, ACBD3, CRAT, TRIP12, PPL,
SV2A, KMT2C, TFPI, PLK2, ITGA1, RLF, ITM2B, FXYD3, SLC25A16, HLA-DRB1, PDK3, ATXN2, BMPR2, UTRN, AMOTL1, ZNF512B, CILK1, NBPF10, AGPAT3, NBPF20, FAH, NEDD4L, SLC40A1, BCAR1, PHLDA2,
TNPO1, LITAF, CRYBG2, FNIP2, IL36RN, TMC1, RC3H2, REXO2, CAMSAP2, KDM5B, NBPF14, TPR, MAFA, FURIN, SAXO5, PPP3CA, CTNNBIP1, KIAA0930, LAMA1, ZNF611, VPS13C, KLRG2, CBX5, DYNLL2, LTBP1,
TTC9, TMEM184A, RAB11FIP1, BBC3, OSBPL2, HSDL2, ELF3, SEPTIN11, TMEM51, PKN2, JAG2, C1orf115, FAM222B, LYPD2, GADD45G, OSBPL11, SLC25A37, TFCP2, MXD1, TCEAL1, HOXC6, UBR4, MAMDC4, CXXC5, TINCR,
GSK3B, STT3B, EPN2, EPN3, PGPEP1, DSC3, COL1A1, ABCB4, UBAP2, DYNLT4, AKAP12, EPAS1, UTY, EEIG1, PLSCR1, OXR1, HTRA4, RERE, FRMD4A, LY6G6C, RTKN2, SLC9A7, EP400, MAP4K4, RHOBTB2,
STK17A, SPIRE2, RNF217, CLCA2, PTPN14, DLEC1, P2RY6, ARL4C, TENT5A, STK10, ESPN, LRP8, C19orf47, PIK3C2A, MAN1A2, ZNF701, TMEM40, ZBTB7C, ST3GAL1, SMARCA2, PINK1, DIO2, MORC4, INPPL1, UBE2H,
NHERF2, DAAM1, TTC7A, NR6A1, ATMIN, PLD3, TEX14, SMAD3, MMP23B, MSX2, TULP3, FMNL2, EGFR, SCAPER, CLIC3, VGLL4, CPM, DNMT1, NRP2, SERTAD1, KAZN, DOCK1, ANKHD1, MOGAT1, DGCR6L,
OSBPL1A, ZFYVE1, ITPRIPL2, TLE3, SELENOK, PTN, PEA15, EPS8L2, CCNYL1, LPIN2, DRAM1, TNFRSF10B, TCAF1, RANGAP1, RAI14, NECTIN4, DLX6, C14orf180, SLC43A2, LMO4, CAV1, TMT1A, BTG1, PRSS23, SUZ12,
DDB2, TGFB1, USP27X, MIGA1, SKIDA1, ANKRD36C, WSB1, PHLPP1, SESN2, CHEK2, WWP1, UBALD2, RAB31, SLC17A9, TNNI2, WNT7B, TNFAIP1, AK7, RAB11FIP4, SNAP29, TIMP3, DRC12, REV3L, CCND1, PEG3,
XRCC2, MARVELD3, CDT1, KIF21A, NCOA3, HEXIM1, ISX, ZFHX3, SMIM14, DNAH5, ATP13A3, CMIP, SIL1, ALPG, ARHGEF11, PPP1R15B, TET1, DPEP3, HGSNAT, MAP2K7, TNNT1, ATP2B4, MFAP5, LRATD1, PHLDA3,
SLC12A4, ABCA12, ATXN3, RPS27L, TMOD3, KIAA1217, AMOT, POU6F1, NRIP1, FZR1, SEMA5A, HES2, CPEB4, MCM8, RRAGC, PLPP3, AGFG2, ITGA6, CALD1, TRABD2A, HEYL, PITX1, IP6K3, HAUS5, RNASEH2C,
CRTAC1, C11orf52, CBL, TAPBP, GALNT1, SPAG1, TPRA1, ZNF292, ZFYVE19, TACC1, MYO6, COLEC12, LENG1, TM7SF2, PKIA, LRRC58, DTL, SLC25A23, BDP1, MICALL2, TDRP, MYL4, MLLT11, SLC6A12, MKNK2,
GNA11, PMAIP1, SYNJ2, FBXO25, POLH, BEST1, PCLAF, ODR4, HDLBP, RABGAP1, CD47, ATP6V1D, UBE2Z, DOCK11, SCAMP2, CCL28, MESD, FAM107B, FYN, PAQR4, ZDHHC14, SLC5A3, TBX3, HIP1R, LAMB1,
ATRX, LMBRD2, E2F3, CRLF1, SYNE1, IGSF3, PHF21B, UGP2, GPD2, ASAP1, HOOK1, DIAPH1, NCBP3, FOSL2, EXPH5, APOBEC3C, FBXO2, ARSG, BRCA1, TUBB6, GIGYF2, XPC, GAN, SRPK1, HYCC1,
AHCYL1, TRIM38, DAPP1, P3H2, GPR78, SYNRG, SH3BP5, KDM2A, MAP7D3, YIPF4, LTBP3, BICD2, SPTBN4, GRHL3, FTH1, SLC66A1, WFS1, COL6A1, TMEM139, FLVCR2, MMP14, OSBPL10, ANKRD33B, MMP19, GJD3,
THOC3, LGR4, PRRT1, NT5C2, FAM169A, ABHD15, SLC2A11, RAD51C, PKP4, CCNT1, SIN3B, VEZT, GRM4, BASP1, RC3H1, DSEL, LIMA1, FAM111B, MAN2A1, DOP1A, TACC2, DNAJC30, GXYLT1, RIPOR2, CHML,
MPRIP, SERPINB9, GASK1A, CSNK1E, MAPK8IP3, MMP2, PAIP2B, PLP2, GRB10, BGN, FOXO4, OSBPL3, TRIML2, REEP1, CYP19A1, SLC35E3, FOXO3, WDR45, CHMP1B, NBPF19, CDC6, WIPF2, PIGU, IGF2BP2, ARID4B,
NSD3, KRT23, DUSP16, AP2M1, RRM1, SMC1A, MYOF, SLC16A10, ZNF253, CLU, NUP62, SH3BP2, FIGN, GUCY1A2, MED13, OVOL1, MORN3, TBC1D9, FOXH1

Down-regulated or lower (577):
ABCB7, ABITRAM, ACO2, ACSL4, ACSS3, ACTR5, ADISSP, ADSL, AGL, AIDA, AIFM1, ALDH3A2, AMH, ANP32A, ANP32B, ANXA6, ANXA8L1, AP1AR, ARF1, ARHGAP12, ARHGAP33, ARID3A, ARL2, ARV1, ASNS,
ASPH, ATP5F1B, ATP5F1E, ATP5MC1, ATP5MC2, ATP5MC3, ATP5MF, ATP5MK, ATP5PB, ATP5PO, AZIN2, B4GALT3, BAG6, BAHD1, BANF1, BBS10, BCL7C, BIN1, BMP6, BOD1, BORA, BPNT2, BSG, BTBD1, BTBD3,
BTN3A3, C11orf68, C11orf98, C19orf73, C1QBP, C22orf39, C8orf88, C9orf72, CACYBP, CALM1, CALM2, CARD19, CBX2, CCDC200, CCKBR, CCNI, CCNL1, CCT2, CCT4, CCT5, CCZ1B, CDC20, CDK18, CDK2AP2, CDKN3,
CDON, CDS2, CDX1, CDX2, CEBPG, CEP120, CFAP20, CFAP68, CFAP97, CGN, CGREF1, CHCHD1, CHCHD3, CHRFAM7A, CIBAR1, CISD1, CKLF, CLNS1A, CLVS1, CMC1, CNOT12, COMMD6, COPZ1, COQ10A, COX18,
COX5A, COX5B, COX6B1, COX6C, COX7A2, COX7A2L, COX7B, COX7C, COX8A, COXFA4, CRYBA2, CS, CSE1L, CXCL14, CXorf49B, CYB561, CYCS, CYTIP, DAD1, DARS1, DAZAP1, DCAF7, DCLRE1B, DCTD, DCTPP1,
DCUN1D2, DCUN1D5, DDX39A, DDX47, DENND1B, DENR, DEPDC1, DHX9, DNAJA3, DNAJB11, DNAJC19, DTD1, DUSP7, DYRK2, EBNA1BP2, EBPL, EEF1A1, EEF1E1, EGR1, EIF1, EIF1AX, EIF2S3, EIF3M, EIF4A1, ENY2,
EPCAM, ERH, ERLIN2, ERMARD, ESD, EXOSC3, FADS6, FAM162A, FAM174B, FAM178B, FAM24B, FANCA, FASTKD2, FAU, FBL, FCHO1, FGFR1, FKBP4, FOSL1, FOXO1, FRA10AC1, FXR1, GALNT6, GALNT8, GART,
GATAD1, GCSH, GDI2, GET1, GHITM, GJA1, GJC2, GLB1, GLB1L2, GLRX5, GLT8D2, GNG5, GNPDA1, GORASP2, GPM6B, GPRASP2, GTF2H2, GTF3A, GTSF1, GYG1, H1-0, H2AX, H2AZ1, H2BC12, H2BC17,
H3-3B, HACD2, HAND1, HAT1, HBE1, HDHD5, HEBP1, HMGN1, HNRNPA1, HNRNPA3, HNRNPD, HNRNPDL, HNRNPF, HNRNPH1, HNRNPH3, HSP90AB1, HSPA14, HSPA9, HSPD1, HSPE1, IARS1, ICAM3, IFNGR2, IFT46, IGFBP7,
IGFLR1, ILF3, IMMT, IMPACT, IQCK, ISCA1, JADE2, JTB, KANK4, KANSL1, KCTD3, KIAA1191, KIF20A, KIF5B, KIZ, KLHL15, KLRG1, LAMTOR5, LAPTM4B, LARP1, LDHA, LDHD, LLGL2, LMNB2, LOC102724428,
LOC112694756, LRFN4, LRRC14, LRRC3, LSM2, LSM5, LVRN, LYAR, MAD2L1, MAP2K6, MBLAC1, MCMDC2, MCRIP2, MDH2, MED28, MED30, MEST, METTL17, MICOS13, MITD1, MOB1A, MORF4L1, MRFAP1, MRPL1, MRPL11,
MRPL13, MRPL20, MRPL21, MRPL3, MRPL34, MRPL40, MRPL47, MRPL52, MRPL58, MRPS18C, MRPS22, MRPS35, MRPS5, MRPS7, MRPS9, MRTO4, MT1X, MTA1, MTDH, MTHFD1, MTHFD2, MTX2, MXI1, MYBL2, MYC,
MYL12A, MYLIP, MYO1B, MYOD1, NACA, NAE1, NAP1L1, NCLN, NDC1, NDUFA1, NDUFA2, NDUFA6, NDUFA7, NDUFAB1, NDUFAF4, NDUFB4, NDUFB5, NDUFB7, NDUFB8, NDUFC1, NDUFC2, NDUFS6, NDUFS8, NHLH1, NHP2,
NIF3L1, NIP7, NIPSNAP2, NLN, NME1, NME2, NOC4L, NOLC1, NOP16, NPM1, NSA2, NSFL1C, NSMCE1, NTMT2, NUBPL, NUDC, NUFIP1, NUP37, NUP54, OAZ1, ORC5, OXA1L, PABPN1, PAICS, PAIP1,
PAPSS1, PARK7, PBX1, PCDHB13, PCID2, PDCD5, PDHB, PDIA6, PET117, PEX11G, PEX5, PFDN2, PFKM, PFN1, PFN2, PGAM4, PGK1, PGRMC1, PHTF1, PITPNC1, PLEKHJ1, PLS1, PNMA1, PNRC2, POGK,
POLR3K, PPA1, PPIF, PPP1CC, PPP1R14B, PPP4C, PPP4R1, PRDX3, PRKCA, PRMT6, PROZ, PRPF38B, PRPS1L1, PSAT1, PSIP1, PSMA1, PSMA7, PSMB2, PSMB7, PSMC2, PSMD1, PSMD10, PSMD11, PTBP1, PTGES3,
PTK2B, PUS1, PWP1, PYCARD, RACK1, RAN, RANBP1, RAP1GAP2, RBM12, RBM17, RBX1, RCC1, RFK, RHOA, RIN1, RMI1, RNF7, RPA3, RPL11, RPL17-C18orf32, RPL19, RPL21, RPL22, RPL22L1, RPL23,
RPL31, RPL35, RPL35A, RPL36, RPL36AL, RPL38, RPL4, RPL5, RPL7, RPN1, RPS15, RPS15A, RPS17, RPS20, RPS23, RPS25, RPS3A, RPS7, RPS8, RSU1, RUNDC3B, RWDD1, SAPCD2, SCAMP3, SCD,
SEC11A, SEC14L2, SEC62, SEPTIN10, SEPTIN7, SERP1, SET, SF1, SF3B1, SLAIN1, SLC25A12, SLC25A3, SLC25A4, SLC25A5, SLC27A4, SLC37A4, SLC44A1, SLC66A3, SLC6A19, SLC7A11, SLC7A4, SLC7A7, SLC7A9, SLIRP, SMIM20,
SNORC, SNRNP48, SNRPB2, SNRPC, SNRPD2, SNRPD3, SNRPE, SNRPG, SNUPN, SNX17, SOCS1, SOWAHC, SOX12, SPINT2, SRD5A3, SRF, SRP14, SRSF1, SRSF2, SRSF3, SRSF7, SSRP1, STAG3, STARD3NL, STC2,
STEAP1, STMN1, STOML2, SUCLA2, SUGCT, SUGP2, SURF6, TAMM41, TARS1, TBCA, TCERG1, TCP1, TDP2, TDRKH, TEAD2, TGIF1, THEM4, TIGD5, TIMM50, TMA7, TMBIM6, TMEM106B, TMEM11, TMEM119, TMEM126A,
TMEM183A, TMEM231, TMEM39B, TMEM50A, TMPO, TMSB15C, TOMM20, TOMM40, TOMM70, TRA2B, TRAP1, TRAPPC4, TREM1, TRMT112, TRMT1L, TSFM, TUBA1C, TXNDC17, TXNL4A, U2AF1, UAP1L1, UBE2L3, UBE2M, UGDH, UNC119B,
UQCC2, UQCC3, UQCR10, UQCRFS1, UQCRH, USP25, USP33, USP7, VAPA, VARS1, VDAC2, VPS35, VPS72, XRCC5, YBX1, YWHAE, ZFP36L2, ZFP42, ZFPL1, ZNF16, ZNF23, ZNF254, ZNF599, ZNF624, ZNF688,
ZNF83, ZNRD2
